asthma DOID-2841 human GSE43696 sample 829
Homo sapiens, Enrichr library Disease Perturbations from GEO

Study: GSE43696
Set type: genes differentially expressed in disease samples or models against controls
Resource: http://www.ncbi.nlm.nih.gov/geo/

Up-regulated or higher (276):
ABCG4, ABO, ACSM1, ADAMDEC1, ADGRE3, ADORA3, ADRB2, AGRP, ALKAL1, ANGPT1, ANLN, ANO7, ASCL3, ASGR1, ASPM, ASRGL1, ATP13A5, ATP6V1G3, B3GNT6, BARHL2, BHLHE23, BIRC3, BNC1, BTBD19, C4BPB,
C5orf52, CALB2, CALCRL, CASC9, CBY3, CCDC144BP, CCDC144NL, CCDC27, CCDC62, CCK, CCL26, CD101, CD200R1, CD69, CDC25C, CDH22, CDY2A, CEACAM5, CENPA, CEP55, CETP, CFAP95-DT, CGREF1, CIMIP2B, CLC,
CLCA1, COPZ2, COX7A1, CPA3, CPNE5, CST1, CST2, CT83, CTHRC1, CTSG, CTSW, CXCL11, CXCL13, CXCL14, CYP1A1, CYP3A4, CYP3A7, CYP4B1, CYP4F11, DDX4, DEPDC7, DHDH, DHX35, DIAPH2-AS1, DKK1,
DNAJC12, DPP10-AS1, DPYS, DUSP13B, ECSCR, ELSPBP1, ERAP2, F5, FAAP24, FADS6, FAM3B, FAR2, FBP2, FETUB, FKBP5, FLJ31713, FLVCR2, FOSB, FOXB1, FRMD1, FSHR, GAD1, GAPT, GATA1, GCNT3,
GIMAP4, GNMT, GPA33, GPR34, GRIK4, GSG1, GSTM3, GTSE1, GUSBP5, HCAR3, HLA-DPB2, HLA-DQA1, HLA-DQA2, HLA-DQB1, HLA-DQB2, HLA-DRB6, HOXC6, HP, HPGD, HPGDS, HPR, HROB, IBSP, IFIT2, IFNG,
IGSF6, IL18R1, IL33R, INHBA, IRX1, ITGA10, KASH5, KBTBD11, KCNN4, KIF14, KIF18B, KIT, KLF9, KLHL10, KLRD1, KRT1, KRT222, KRT40, KRT76, KRTAP4-5, KY, LAIR2, LCE3C, LGALS4, LGALS7,
LGALS7B, LINC00608, LINC00892, LINC01260, LINC02899, LOC100131262, LOC100240735, LOC100505592, LOC100505909, LOC100506737, LOC101929412, LOC220077, LOC653581, LPL, LRRC31, LRRC4B, LYLDT1, LYZ, MAGEA1, MAGEB10, MAN1A1, MAPK12, MCEMP1, MGC12916, MIA,
MMD2, MME, MRC1, MS4A2, MUC2, MYOM2, NAPSA, NAPSB, NCAPG, NCF4, NEUROG1, NID2, NKAIN2, NLRP5, NMU, NOS2, NPBWR1, OR10H4, OR52K3P, P2RX5, PATE1, PDK4, PEBP4, PEX6, PGM5-AS1,
PHACTR3, PLAT, PNLIPRP2, PNMT, POSTN, PPARG, PRR4, PRSS56, PSCA, PSG4, PSPH, PTGS1, PTGS2, PTN, PTPRH, PVALB, PXDN, RASGRP3, RETN, RHEX, S100B, SAA2, SACK1D, SCEL, SDCBP2,
SERPINB9P1, SERPINC1, SFTPC, SGK1, SHH, SIGLEC11, SIGLEC12, SLC16A14, SLC18A2, SLC22A16, SLC26A8, SLC31A2, SLC39A8, SLC5A8, SLCO1B3, SLIRP-OT1, SMIM24, SNX31, SP8, SPC25, STAB1, STAP1, STATH, SYNDIG1, SYT8,
TAF7L, TCIM, TCN1, TEX55, TFEC, TLR10, TM4SF20, TM4SF4, TMEM200A, TMEM204, TMPRSS11D, TMT1B, TPO, TPSAB1, TPSD1, TRIP13, TTTY1, TYMSOS, UBL4B, UPK1B, USP32P1, WNT16, XRCC6P5, ZFP57, ZNF205,
ZNF812P

Down-regulated or lower (324):
ADAMTS15, SKAP1, CNGA3, TLL1, ODF1, PNMA3, ASCL1, HBB, SCN7A, LOC51145, KCNV1, TMEM81, ZNF473CR, IGHV3-30, SLC10A1, IVL, EGFEM1P, SCGN, AFDN-DT, RBP2, ITLN1, CCL15, DACH1, LIN28A, ARSL,
PAX8-AS1, DCAF4L2, NEU4, TWIST2, LINC01587, TOX, NR2F1-AS1, VWDE, LOC101929762, RGN, HBG1, STK32C, SNTB1, LOC100129781, SV2B, CXCL12, LINC00466, RPE65, XIST, IGHG4, NANOG, PRSS50, ACACA, FAM20A, GRP,
SFTA1P, TAMALIN, GFPT2, ACTG2, CHP2, COXFA4L2, CHI3L1, HPCAL4, LYPD2, CXCL6, VN1R1, SOD3, GAL3ST1, SLITRK5, THSD7A, SPP1, LGI4, FAM153B, ERVH-4, KCNA4, FOXA2, MOGAT2, COL1A2, ATP4B, HBD,
VCX3A, MUC5B, CDH18, SNAP91, CILP, C17orf78, SOST, GSTT1, POM121L9P, MSRB3, HOXB5, EPB41L2, THNSL2, WNK4, SUSD2, WSCD2, PGR, NPTX2, DSPP, KLHL4, FGF17, LINC01506, NEXN-AS1, MYBL2, LOC401433,
MYH11, VCX, ST8SIA6-AS1, PLEKHG4B, HBA1, LINC02381, ABCC11, FAM9B, NPY2R, MFAP4, BMP5, DCN, IDO2, NEB, LOC283701, SPON1, PRUNE2, B3GALT5-AS1, PITX1-AS1, C6, INGX, ZC3H11D, IGLV@, NT5C1A, AGBL4,
GPRIN3, GLI1, SSTR5, VIP, LOC100131289, MLC1, HTR2A, TRPM8, SCUBE3, NELL2, LTF, BRSK1, LOC100132287, LINC00506, PDGFRB, SLC22A13, CNBD1, LRRC4C, CPB1, LOC102724631, DNAJC5B, HOXB2, SLC15A1, LOC100129397, PEG10,
LOC100294362, TGM7, GRM5, KCNJ16, CATSPERT, FBN1, HS3ST2, JAKMIP3, CYP1B1-AS1, RELN, KEL, NELL1, FGF9, ERP27, RPRML, SLAMF7, FAM151A, APOD, LINC00944, MTNR1A, SYCE1, CADM2, FHOD3, MMP23B, LINC01111,
C10orf62, TMEM45A, LGSN, ASB9, DEFA3, LOC100131150, SCN4B, PRLHR, LOC100132593, BEAN1, NAV3, HBG2, FAM238C, LOC100130256, LY6G5C, LKAAEAR1, GALM, TMEM74B, HAPLN1, TEX56P, LOC102723809, COL3A1, GPR156, ADGRL3, ENPP2,
PRKCB, FOXR1, NALF1, P4HA3, FAM167A-AS1, CDH13, SUCNR1, MSX2P1, NR4A3, SPRR3, DDC, NOL4, SPATA31G1, MEGF11, LOC642620, SPMAP1, LOC440040, NR2F1, ZNF664-FAM101A, ZNF169, ASPG, POTED, ATP6V1B1, PCDH17, OPN1SW,
FAM238A, SLC26A4, FAM162B, TAS2R20, LOC57399, TUBB2B, ZNF80, SPMAP2, PRSS36, FMO2, IGKC, SYT13, SOX1-OT, KCNA1, LINC00260, COL6A2, COL6A1, TCERG1L, FBXO2, CFHR4, UCHL1, SPRR2D, PP12708, OCR1, ALAS2,
LOC100506699, HCG23, MAOB, ANKRD30BP3, CNTD1, INTS15, JCHAIN, LOC389906, SOX9-AS1, TAFA5, STARD13-AS, NODAL, SPATC1L, CRABP2, OR51E1, LUM, KLRF1, ANO4, CPEB1, FLJ34521, SPATA3, TTTY3, LOC644135, NLRP10, AARD,
FGF20, LOC100507387, SPTA1, PCSK1, PGLYRP4, FLJ38379, HNF1A-AS1, HBA2, TMEM178A, PLSCR2, LMO3, FAM238B, SYT4, SLC5A7, MDGA1, SCGB3A1, GABRG1, SYT1, FLRT2, HSD11B1, IGSF9B, MTUS2, RPA4, G0S2, KANK4,
OPRL1, SLC35D4, NUDT14, DLGAP2, B3GAT1, CORO2B, C20orf203, ASAP1-IT2, BEX1, LOC90834, DPF2, RYR3, TPH1, BTNL3, CD34, P2RY8, SYNM, NFAM1, CA10, ZNF295-AS1, SCG5, LRRC63, SCGB1A1, SOX9
